Set: ALDH6A1
Species: Homo sapiens
Database: Harmonizome dataset LINCS L1000 CMAP CRISPR Knockout Consensus Signatures
Description: aldehyde dehydrogenase 6 family, member A1. This gene encodes a member of the aldehyde dehydrogenase protein family. The encoded protein is a mitochondrial methylmalonate semialdehyde dehydrogenase that plays a role in the valine and pyrimidine catabolic pathways. This protein catalyzes the irreversible oxidative decarboxylation of malonate and methylmalonate semialdehydes to acetyl- and propionyl-CoA. Methylmalonate semialdehyde dehydrogenase deficiency is characterized by elevated beta-alanine, 3-hydroxypropionic acid, and both isomers of 3-amino and 3-hydroxyisobutyric acids in urine organic acids. Alternate splicing results in multiple transcript variants. [provided by RefSeq, Jun 2013] (NCBI Entrez Gene Database, 4329)
Link: https://ncbi.nlm.nih.gov/gene/4329
Set type: gene perturbation
Association: gene-gene associations by differential expression of gene A following perturbation of gene B
Measurement: gene expression by L1000 assay

Increased expression (250):
CHP1 BEX1 GABRP MAFB DKK1 IRS2 INSR SNAP25 C3 OXA1L TLR4 ADAMTS5 PODXL POSTN ADI1 ASAP1 EIF2S3 EMP1 XIC TRIM29 MYBPC1 CEBPB DPYD PRNP SERPINB5
DDR2 YBX3 GNAS NEAT1 CRK LAMB3 PBX3 CX3CR1 ACTB ABHD6 FAM120A ACTA1 ANXA5 HIPK3 KRT14 FKBP5 SPRR3 CES1 KDSR COQ8A SLC6A14 FNDC3B LMO2 GSN VSNL1
ARHGAP32 ATP1A1 CD14 ABHD2 MXRA5 PRR7 DKK2 SERPINB4 SRSF1 PEG3 UBE2G2 RBMS1 CDA ABLIM1 STEAP3 IGFBP6 EGR2 SLC16A1 PDIA3 ITGA6 CAV1 STARD13 PALMD RTN3 CLDN10
IGF1 F3 XPO7 YIPF5 TNNC1 EIF6 SCD SLC7A1 PAPSS1 COL5A1 TAF9B SYT1 CD93 PELI1 PABPC3 ACSL1 NCOR2 GSTP1 THBS4 IFRD2 VCL TPBG CFI DDX21 PABPC4
LIG4 SLC25A6 SERPINB3 SPTBN1 MFAP5 NPIPA1 AKR1C2 OPHN1 U2AF1 S100A10 GAS1 FNBP1 MKNK1 DAPK1 BCAT1 GLUL CXCL14 CYFIP1 ASPN MED1 NEFM FLT1 ALDH3A2 SPIN1 UBXN7
PPL SPRR1B CLIP1 TAGLN FKBP2 OGN MPZL2 LARP1 ZNF106 ZIC1 SCAMP1 ATP2A2 PNMA2 SFRP1 RUNX1 NXF1 FBXW7 SRSF5 GANAB EXOC5 ITGB2 MTUS1 KRT17 SLIT2 TTN
SORBS2 S100A7 NPY AKAP1 CCK NFIB AMOTL2 PTGIS MEG3 AHNAK MET C14orf132 BCL6 SCN3B TMEM259 RGS4 RDX STMN2 PKP1 IVNS1ABP KMT5B SYNE3 STC1 PIEZO2 LDLR
RRS1 TMOD3 SNHG14 PCSK5 PKD1P1 HNRNPA0 IMPDH2 PRKDC PLPP3 SCRIB CKM ADORA2B MACF1 ACADVL RIN2 EPS8L2 HNRNPD ACTA2 SOX11 TENM3 SMC1A LY6D TCN1 FGFBP1 MPDU1
HBEGF RABGAP1 PNISR HSPA1A MKNK2 EPRS1 UCHL1 KIF14 KLHL41 MGP KCNN4 HNMT HEG1 PI3 CARMIL1 DSG3 GASK1B OLFML2A RIMBP2 GTPBP3 MLXIP KLF2 FMO2 DUSP1 CDKN2A
EPAS1 RAB23 ALAD PRKAR2A LYN ZNF706 NID1 PDGFD GOLGA8A FGF9 PSCA GATAD2A DLAT ZC3H13 ZW10 DUSP7 PRKCA MAPRE2 EIF5B SYNJ2 EIF3F EREG FLI1 AHCYL1 RUNX1T1

Decreased expression (248):
IKZF1 RPS4Y1 JCHAIN TSPAN13 VCAM1 DYNLT1 NFKBIE MMP9 CNPY3 STK10 ASNS CYFIP2 CST7 KLRB1 GALC CD48 ITGAE IL7R SLC44A4 SRGN MAGEA3 CLU COL4A5 KRT19 AGR2
CCR7 WT1 TXNDC9 BPHL LSP1 TMEM106C CTSW KAT2B CCL5 DNAJC12 PRKACB GNG11 TMEM14B GZMK PON2 BANK1 GNG12 PF4 BIRC3 GALNT3 COMMD8 BID XCL1 CHMP6 BCHE
TCL1A PTPRCAP ARMCX6 ITM2C NKG7 GSTO1 GRB7 IL2RG NVL POMZP3 ADAMDEC1 EIF1AY SORL1 KLRK1 MLF1 PHTF2 MAD2L1 NGRN KRT20 FKBP1B ABCC4 LTB GZMA TP53TG1 SELENBP1
GZMB MS4A1 SLC6A8 PRF1 PDCD10 AKR1B1 ELOVL6 XPNPEP1 DCK RAB32 PDGFC ATP2A3 NXT1 TSPAN12 PRG2 GNLY GCA RBX1 IL18RAP MSMO1 STK17A GPM6B HBB RGS1 GNPTAB
LBH PPP2R3C CPB1 ZNF226 MT1M FST COPS4 PPDPF HBD FGFR3 SCGB1D2 PEG10 PLCB1 GSTM3 NIPSNAP2 HSPA6 ZBTB18 GPR65 GPR171 SELENOW TNFSF4 TPSAB1 ODC1 SSBP2 SPIB
PLIN2 PPP1R2 LXN CD19 RORA RPA3 GCH1 AKR7A2 CREM TGFBI DEFA4 TCF21 PSMA2 LDOC1 GMPR GREM1 PFDN4 APMAP CSTA EEF1E1 KDM5D IL16 LTBP1 ACP3 PPBP
ITK GTF2H5 NBL1 FCMR HMGN4 H1-2 JUP WFDC1 FAM162A SNAP29 AHSP CRYM UPK1B TSC22D1 PKIG ADGRG6 POLB SIRT5 IL2RB TIMM9 DCP2 UGT2B28 PBXIP1 RAB20 MEA1
CD96 CCNB2 WDR41 FEZ1 SMS INSIG1 MYBL1 CAMP COL4A6 STX7 PLXNC1 CETN2 IL10RA MT1F CRNKL1 CMC2 DPM3 EAPP CXCL11 MAP7 FASN DCTPP1 ECI2 ZSCAN18 BLVRB
IFI27 NUPR1 PXDC1 POP4 FKBP3 POLE2 ZNF267 TWF1 GMFB UGCG IDI1 VAMP8 PLAGL1 CCL20 HTRA1 TENT5C SNRPG CCND2 DUSP2 SKIC8 ATF3 CD72 TRAPPC2L LDB1 ENPP4
DYRK4 RLIG1 ALAS2 SEC23A ATXN10 CD2AP ARG1 PLEKHO1 TRAF4 BCAT2 TFDP2 FGFR2 PRR15L EFCAB11 PDE9A COMMD10 GINS1 PPP3CA PTGDS FGF13 ZCCHC10 ADH5 SGCE
